# CPC009 MCF7 24H-naltrexone hydrochloride dihydrate-10.0

Organism: Homo sapiens
Source: Enrichr library LINCS L1000 Chem Pert
Set type: genes differentially expressed after treatment with a drug or compound
Resource: https://clue.io/

Up-regulated or higher (58):
KCNJ12, CEP85, SHTN1, NR0B2, CETN3, PPP2R5B, PTMA, NOX4, WFDC8, IPO7, TEDC2, CPD, INKA2, SPICE1, POU3F2, CA3, PRPF18, CDH17, IGFBP6, FGA, IFT122, APOC4, CCND2, CEP76, PLSCR2,
SLC38A7, NUBP2, ATP6V1F, COCH, APOD, ABHD6, NUCB1, PLCE1, C1orf56, NR0B1, SIGLEC8, CCNC, ADAM23, SPINK2, SRC, PAX4, ASGR2, FAH, HR44, APEH, BID, CHML, ATP6V1E1, SLC29A1, SYTL2,
CACNA1I, ODR4, PATJ, LPCAT4, CHRD, ADCK2, KIR2DS5, SMG7-AS1

Down-regulated or lower (120):
ABCG1, ABR, ACAA2, ACAT2, ACOX3, ADRB2, ADSS2, AKAP17A, ALDH7A1, ALMS1, AMZ2, APMAP, APOE, AREG, ARHGAP35, ARRB2, ASIC2, ATG9A, BACE2, BCLAF1, BICD2, BLVRA, BMP7, C11orf71, CA12,
CAD, CALCRL, CASP2, CASP3, CBX6, CBX8, CCDC59, CCHCR1, CCL18, CD24, CD33, CD8B, CEP135, CEP83, CFLAR, CHRNG, CIRBP, COASY, COG7, COLGALT2, COPS8, CREB3L1, CREBBP, CREBZF, CSGALNACT2,
CSTF1, CTAGE1, CTNNA1, CTNND1, CXCR3, DAB2, DDR2, DENND3, DLEC1, DNAH3, DOCK6, DPT, DRD1, DSCR4, EBP, EEF1D, EIF5A2, ENO1, ERAP1, ETF1, EWSR1, EXOC6B, EXOG, FAM135A, FAM163A,
FASTKD2, FBXL15, FFAR2, FN1, FOS, FUBP1, GABBR2, GFER, GZMA, HEMK1, HMGCR, HMGCS1, IMPDH1, INPP1, KHDC4, LHX1, LINC01558, LSR, MRPS16, MTCL1, NRCAM, NUP93, PCMT1, PGAP4, PIN1,
PPIL2, PRCP, PSME2, PSME3IP1, RAI14, RASGRF1, RBM15B, SOCS2, TFDP1, TICAM1, TM4SF1, TMCO1, TMEM230, TPD52L2, TRIM13, TSPAN6, WASHC4, WIPI1, ZDHHC6, ZNF586
